Set: Sinomenine_NCI-H23
Species: Homo sapiens
Database: Harmonizome dataset Tahoe Therapeutics Tahoe 100M Perturbation Atlas
Description: Sinomenine perturbation in NCI-H23 cell line (Tahoe Therapeutics)
Set type: drug perturbation
Association: gene-drug perturbation associations by differential expression of gene following drug perturbation
Measurement: gene expression by RNA-seq

Increased expression (100):
ZCCHC7 HERC4 INTS6 ERC1 COPA EIF4G3 ITPR2 ASH1L GFPT1 PDLIM5 NFAT5 HIVEP2 WNT2B AEBP2 BRD2 JMJD1C KCNMA1 PPP6R3 MTHFD1L HOMER1 PDE4D ZSWIM6 SND1 AFF3 MDGA2
RAB7A BPTF ZNF638 ELL2 ARIH1 GNB1 AKAP9 KDM2A SEC31A GOLGB1 SFPQ RABGAP1L MACF1 GSK3B VMP1 AGAP1 GON4L TTC3 ANKRD17 NABP1 TPM3 R3HDM2 VPS13B SETD5 USP34
HNRNPC TRA2A N4BP2L2 UBN2 SETX GPATCH2L FMNL2 SAMD4A ANO6 HSP90B1 P4HB PTK2 MCL1 ZMYM4 PATJ CDK13 AGO3 EXOC6B FAF1 UBAP2L UBE3C WNK1 SCFD1 TTC17 PRKCE
HSPA9 CTNNA1 ZNF207 NBEAL1 DCAF8 GNAI3 LRBA YAP1 ZNF644 RICTOR UBAP2 LRPPRC NF1 MSN DSCAM TASOR2 CSNK1A1 GOSR2 CHCHD3 UBR4 EPC2 PUM1 SHANK2 CNOT1 ATP13A3

Decreased expression (100):
GAPDH, TMSB10, TFPI2, VIM, PTMA, TXNRD1, TPI1, YBX3, RPS21, TM4SF1, MYL12B, ACTG1, RPS8, RPL26, RPL35A, STAT1, RPL12, IGF1R, TPT1, MT2A, RPLP1, RPL37, CALM2, RPL23, RPL19,
RPL34, RPS3, RPL38, RPS27, RPLP0, RPS19, RPS12, RPS15, IFI6, RPS29, HSP90AB1, RPLP2, KTN1, PGK1, PFN1, KLF6, BASP1, RPL8, HSPD1, RPS27A, RPS24, RPL32, RPL36, NAP1L1, GNAS,
HLA-B, HNRNPU, RPL37A, ATP5F1E, RPS4X, HSP90AA1, RPL9, VDAC1, CSDE1, MIS18BP1, TOP2A, LDHB, GSTP1, MYL12A, RPL31, RPL11, CCT4, KDM3A, LOC112694756, RACK1, RPS6, YWHAB, BSG, SSB, FTL,
RPL5, YWHAE, KRT18, UBB, BZW1, RPS10, RPL35, S100A6, NCAPD2, CBX3, DEK, CCND2, ARL6IP1, NUCKS1, PSMA7, PABPC1, S100A10, TUBB, SEMA4B, RPL27, EIF4A1, OSMR, RPS14, RPS17, DDX5
